GAS5 experiment 239
Homo sapiens, LncRNA2Target, expression changes after lncRNA knockdown or overexpression

Genes that go up (41):
- ARL5B (ARF like GTPase 5B)
- RNU6-549P (RNA, U6 small nuclear 549, pseudogene)
- RPL21P107 (ribosomal protein L21 pseudogene 107)
- MIR640 (microRNA 640)
- PSAT1 (phosphoserine aminotransferase 1)
- RASA2-IT1 (RASA2 intronic transcript 1)
- FOSL1P1 (FOSL1 pseudogene 1)
- TMEM64 (transmembrane protein 64)
- GDI2 (GDP dissociation inhibitor 2)
- RNU6-1209P (RNA, U6 small nuclear 1209, pseudogene)
- SET (SET nuclear proto-oncogene)
- HNRNPA2B1 (heterogeneous nuclear ribonucleoprotein A2/B1)
- ZBTB20-AS5 (ZBTB20 antisense RNA 5)
- PKP2 (plakophilin 2)
- TCF7L1-IT1 (TCF7L1 intronic transcript 1)
- STAU2-AS1 (STAU2 antisense RNA 1)
- H2AZ2P1 (H2AZ2 pseudogene 1)
- CYLC2 (cylicin 2)
- GPAT2P2 (glycerol-3-phosphate acyltransferase 2 pseudogene 2)
- ALG13-AS1 (ALG13 antisense RNA 1)
- G2E3 (G2/M-phase specific E3 ubiquitin protein ligase)
- MALAT1 (metastasis associated lung adenocarcinoma transcript 1)
- SON (SON DNA and RNA binding protein)
- RNU2-7P (RNA, U2 small nuclear 7, pseudogene)
- NPFFR1 (neuropeptide FF receptor 1)
- LINC00604 (long independently transcribed non-coding RNA 604)
- ANKRD10-IT1 (ANKRD10 intronic transcript 1)
- SCD (stearoyl-CoA desaturase)
- KCNMA1-AS3 (KCNMA1 antisense RNA 3)
- SYNCRIP (synaptotagmin binding cytoplasmic RNA interacting protein)
- RNU6-826P (RNA, U6 small nuclear 826, pseudogene)
- ARL14 (ARF like GTPase 14)
- SCGB1B2P (secretoglobin family 1B member 2, pseudogene)
- PWAR6 (Prader Willi/Angelman region RNA 6)
- KLRC1 (killer cell lectin like receptor C1)
- TLN1 (talin 1)
- PIK3R2 (phosphoinositide-3-kinase regulatory subunit 2)
- MTR (5-methyltetrahydrofolate-homocysteine methyltransferase)
- LINC01277 (long independently transcribed non-coding RNA 1277)
- CFAP206 (cilia and flagella associated protein 206)
- MT-CYB (mitochondrially encoded cytochrome b)

Genes that go down (14):
SNORD67, DNAJB11, PPP1R1B, KRT74, NDUFB10, OLFML3, RPS2P5, RPL23, EIF4G2, SLC3A2, SOST, MT-ND1, BTN3A2, TRMT112
